Organism: Rattus norvegicus
Source: Enrichr library DrugMatrix
Set type: genes differentially expressed in rat or human cells and tissues after a compound
Resource: https://ntp.niehs.nih.gov/drugmatrix/

Up-regulated or higher (327):
Cdv3l1, Usp5, Plpp2, Psme2, Uso1, Rheb, Tmem97, Pcbp1, Fbl, Pgrmc1, Pgam1, Bkgd, Nupr1, Tpsb2, Sod1, Akr1a1, Swi5, Ninj1, Gda, Acaa2, Vdac2, Rps3a, Cox14, Pole4, Ces1c,
Psmc4, Stbd1, Ndufa10l1, Mal2, Wdr12, Acta2, Selenbp1, Cyp3a23-3a1, Clu, Exosc5, Rack1, UGT1A6, Akr1c14, Psma5, RGD1563521, Slc22a18, Gamt, Decr1, Gnpnat1, Prph, Mcrip2, Rpl29, Sar1b, Cyp2c22, Abcf2,
Etf1, Psmb3, Mif, Ilk, Lig1, Nqo1, Sod2, Dnaja2, Cyp2c6, Rrm1, Ugp2, Gch1, Slc3a2, Psmb4, Rab11a, Ipo4, Hspa8, Ybx3, Slc48a1, Gsta2, Tubb4b, Pnpla2, Nomo1, Pecr, Ddx27,
Creg1, Psme4, Atp5f1c, Hspa5, Vdac3, Tprg1l, Hsd17b2, C18h18orf32, Atp5f1d, Gstm1, Gsta3, ARD1, Cacybp, Slc25a3, Hadhb, Fkbp11, Gemin6, Tsku, Urah, Usp14, Ugdh, Ccdc86, Cyb5a, Mrpl14, Guk1, Nsa2,
Samm50, Acox1, Hspb8, Hmgcr, Mrpl30, Hikeshi, Rpl6, Snrpb, Mrpl17, Abcc2, Ubqln1, Cox7a2l, Mrpl18, Dek, RGD1561181, Fth1, Rfc3, Rad23b, Mrpl16, Akr7a3, Gstp1, Bsg, Psmd3, Nit1, Rbpms2,
Ube2b, Yars1, Sccpdh, Atp5mc1, Psmd5, Psmc1, Eef2, Exosc4, Txn1, Rpsa, Ppcs, Rps17, Mfn2, Rnf139, Me1, Stmp1, Timm17a, Dnajc3, Ddx1, Timm23, Gsr, Gars1, Trir, Acsl4, Ran,
Slc25a20, Tfrc, Rps10, Gadd45a, Apoa1, Afg3l2, Tmem126a, Ak3, L3mbtl2, Rpl10, Rpl39, Timm8a1, Acsm2, Gpx2, C1qbp, Bcap31, Wdr18, Timcc, Osgin1, Tcp1, Creld2, Acadvl, Psma6, Tmed2, Acaa1b,
Esd, Atp6v1f, Rps15, Rpl12, Tmem205, Pgk1, Fkbp1a, Dohh, Alas1, Msmo1, Ung, Mrps18b, Rps11, Spc24, Hmox1, Hspe1, Akr1d1, Hprt1, Slc22a1, Bola3, Nop9, Dnajc9, Btf3, Jagn1, Gclm,
C1h11orf98, G0s2, Rps20, Eif2s1, Abcc3, Eif2s2, Nudt7, Rpl32, Gdi2, Ftcd, Rbis, Sf3b2, Mrpl9, Grhpr, Eif4a1, Mrto4, Sult1e1, Prps1, Mrpl42, Rps19, Bud23, Tmem41a, Mrps7, Rab5if, LOC685548,
Tubb5, Fen1, Timm13, Tmpo, Ciapin1, Orm1, Exosc7, Ddit4l, Bola1, Nxt1, Canx, Psma1, Acy1, Ptgr1, Psmd13, Gclc, Slc35e3, Rpl23, Tmem14c, Bnip3l, Slc38a2, Ccdc47, Hmgn1, Taldo1, Pfdn1,
Dars1, Mgst1, Pus1, Cavin3, Dus1l, Atad3a, Ifrd2, Ipo7, Dctpp1, Eif5, Emc3, Ephx1, Mrps31, Manf, Lgals8, Ndufb10, Ppif, Abcb6, Puf60, Nsun2, Rangrf, Apoa2, Ddx42, Mrfap1, Rpl10a,
Lamtor1, Gstt3, Prdx1, Ddc, Fam162a, Rnf10, Uba2, Psma4, Cox7b, Psat1, Isyna1, Ppp4r3a, Ubr7, Pdia3, RGD1564906, Prdx2, Pum3, Nr0b2, Stmn1, Ppa1, Psmd6, Msrb1, Bcas2, Sdf2l1, Cox19,
Npm1, Reep6, Slc40a1, Itpa, Psme1, Rexo2, Grpel1, Phb2, Rps6, Srm, Retsat, Psmd2, Insig2, Gar1, Ppm1a, Trim28, Timm21, Srxn1, Bzw1, Eif3g, Clpp, Tmem147, Haao, Psmd4, Psmb7,
Srsf5

Down-regulated or lower (273):
Sult1a1, Zfp36l1, Mat1a, Otc, Clp1, Cpb2, Uox, Ppp1r3c, Pdia5, Ca3, Hao2, Serpina3c, Adora3, Col18a1, Kynu, Acp2, Wfdc2, Uqcrc2, Stac3, Proc, Tmbim6, C13h1orf115, Slc27a2, Pxmp2, Slco2b1,
C1s, Apcs, Glul, Ghdc, Abhd8, Mcee, Pccb, Cdip1, Atp5mc3, Katnbl1, C4bpb, RT1-Da, Vamp4, Slc19a2, Carhsp1, Dpyd, Baat, C3, Mrps5, Abca8a, Scp2, Hrg, Anpep, Acadm, Gucy1b2,
Popdc2, Hsd17b6, Stt3b, Fasn, Abcb11, Serpina3m, Alb, Alad, Ugt2b15, Gckr, C2, Kcna2, Pts, Acly, Cyp2a2, Lhpp, Arhgef19, Pyroxd2, Gchfr, Prdx4, Sert1, Khk, Ldha, Ece1, HSD3B,
Oaf, Pgap6, Rarres2, Fbp1, Aldh6a1, Csrp1, Fmo1, Cept1, Plg, Lipc, Azgp1, Cyp7a1, Auh, Hp, C1qa, Cd14, Itm2c, Nsdhl, C4bpa, Mpc1, Ethe1, Arf5, Pfkfb1, Tmem150a, Ebp,
Fetub, Ahcy, Mgat4b, Tsc22d1, Hmga2, Prodh2, Ankrd13c, Cfi, Tln2, Acadl, Os9, Spp2, Gnmt, Fcna, Fads2, Hnrnpm, Aldh3a2, Asic3, Furin, Egfr, Mbl1, Ei24, Bckdhb, Lcat, Cdc50a,
Serpind1, Tacr1, Mtarc1, Vps51, Selenop, Avpr1a, P4hb, Abcc6, Dab2ip, C1qb, Slc37a4, Selenof, SULT1C1, Tgoln2, Slc10a1, Rnls, Tmem176a, Sdc2, Cp, Lamtor2, Mtarc2, Cd302, Pmvk, Dmgdh, Nipsnap1,
Nit2, Tmed9, Itih4, Ttn, Ctbp1, Cela1, Npc2, Pemt, Upb1, Isca2, Uqcrh, As3mt, Sult2a1, Gusb, Apoc1, Cdh1, Dusp11, Alcam, Cdo1, Amacr, Tyrobp, Fabp1, Rnase4, Adtrp, Aif1,
Rnf128, Ndufb11, Lrp1, Eef1b2, Yipf1, Maob, Ang, Cxcl12, Banf1, Cyp2f4, Pon2, Hadh, Nlgn2, Serpina3n, Sub1, Ndufa3, Zfand6, Bri3, C1qc, Nrep, F10, Plpp3, Inhbe, Vegfa, Abi1,
Nfe2l2, Ctsf, Rida, G6pc1, Reln, Slc39a8, Tmem256, Fmo5, Adh1c, Echdc2, Comt, Nptxr, C9, Dpys, LOC120101643, Mpst, Nipsnap3a, Cyp2c11, Csad, Hsd3b7, Vtn, Pnp, Cd74, Atp5f1a, Gjb1,
Tm4sf4, Aadat, Shmt2, Asgr1, Wbp1l, Dlc1, St3gal6, Apoa5, Atp1b1, Stat2, Cyp3a18, Gc, Rrp7a, Cxxc5, Ldhal1, Dgat2, Gbe1, Cth, Tspan12, Itih3, Pah, Fbxo9, Srd5a1, Pon1, Serpina10,
Plbd2, Cpq, Rbp1, Pck1, Pnrc1, Prodh1, Acsl1, Pigr, Serping1, Cyp4f6, Calm2, Map2k5, Kmo, Fads1, Park7, Pttg1ip, Glod5, Nnt, Atp5mf, Fabp7, Papss2, Serpini2, F5

Gene list: Dipyrone-1636 mg/kg in Water-Rat-Liver-1d
